Gene list: CPC012 VCAP 6H-vu0418946-2-10.0
Species: Homo sapiens
Database: Enrichr library LINCS L1000 Chem Pert
Set type: genes differentially expressed after treatment with a drug or compound
Resource: https://clue.io/

Up-regulated or higher (21):
- GAPDH (glyceraldehyde-3-phosphate dehydrogenase)
- ALDH18A1 (aldehyde dehydrogenase 18 family member A1)
- GHR (growth hormone receptor)
- ABCA4 (ATP binding cassette subfamily A member 4)
- VCAM1 (vascular cell adhesion molecule 1)
- P2RY14 (purinergic receptor P2Y14)
- CYB5R2 (cytochrome b5 reductase 2)
- APC2 (APC regulator of Wnt signaling pathway 2)
- EPS8L2 (EPS8 signaling adaptor L2)
- ADCY2 (adenylate cyclase 2)
- ADH5 (alcohol dehydrogenase 5 (class III), chi polypeptide)
- DNAH6 (dynein axonemal heavy chain 6)
- GRN (granulin precursor)
- TLCD3A (TLC domain containing 3A)
- AKR1C3 (aldo-keto reductase family 1 member C3)
- AASS (aminoadipate-semialdehyde synthase)
- BRAP (BRCA1 associated protein)
- SORBS3 (sorbin and SH3 domain containing 3)
- NKAPD1 (NKAP domain containing 1)
- FAIM (Fas apoptotic inhibitory molecule)
- SPAG7 (sperm associated antigen 7)

Down-regulated or lower (15):
- DAXX (death domain associated protein)
- ZNHIT2 (zinc finger HIT-type containing 2)
- ZNF783 (zinc finger protein 783)
- CORO1A (coronin 1A)
- CRB1 (crumbs cell polarity complex component 1)
- ZNHIT6 (zinc finger HIT-type containing 6)
- LILRB3 (leukocyte immunoglobulin like receptor B3)
- BAD (BCL2 associated agonist of cell death)
- MYL9 (myosin light chain 9)
- CALCRL (calcitonin receptor like receptor)
- PLEKHH3 (pleckstrin homology, MyTH4 and FERM domain containing H3)
- ZNF79 (zinc finger protein 79)
- OXCT1 (3-oxoacid CoA-transferase 1)
- IL16 (interleukin 16)
- ZNHIT3 (zinc finger HIT-type containing 3)
